# K562 PD173074 10UM 24H

Organism: Homo sapiens
Source: Enrichr library Sciplex Drug Perturbation Signatures 2025
Set type: genes differentially expressed after treatment with a drug or compound
Resource: https://jaspar.elixir.no/

Up-regulated or higher (500):
ABCA3, ABHD2, ABL1, ACACA, ACAP2, ACER3, ACSM3, ACTG1, ACTR3, ACTR3C, ACYP2, ADAM10, ADAR, ADGRE2, ADGRE5, ADNP, AFDN, AGO2, AHCYL1, AKAP8, ANGPT1, ANK3, ANKIB1, ANKRD36C, ANP32A,
APBA2, ARHGAP12, ARHGAP35, ARHGAP6, ARID1A, ARID1B, ARID4B, ARMC8, ARRB1, ASH1L, ASXL2, ATAD2, ATG14, ATP2B4, ATP2C1, ATP5F1A, ATP5MK, BAZ1B, BAZ2B, BCL7C, BCLAF1, BMP2K, BMPR1A, BRCA1, BRD1,
BRI3BP, BRIP1, BRWD3, BSG, BST2, BTBD9, CAMK2G, CAP1, CAPZB, CASS4, CASTOR2, CCND3, CCNF, CCT4, CD47, CD63, CD81, CD99L2, CDC42BPA, CDH12, CDT1, CENPB, CHD1, CHD9, CLEC16A,
CLYBL, CMBL, CMIP, CMSS1, CNOT4, CNST, COLGALT1, COMT, COPA, CORO1C, COX5B, CPED1, CPQ, CREBRF, CRK, CRPPA, CRTAC1, CSDE1, CSNK1G1, CTCF, CTCFL, CTSD, CYRIB, DCAF6, DEAF1,
DECR1, DHCR7, DLG5, DMXL2, DNAJC5, DNAJC9, DNASE1, DNPEP, DOCK11, DOCK2, DOCK9, DYM, DYRK1A, E2F3, ECPAS, EDEM3, EEA1, EEF1A1, EEF2, EFCAB14, EIF1, EIF3H, EIF3J, EIF4G3, ELAPOR2,
ELF2, ELOVL6, EPC2, EPPK1, ERICH1, ESCO1, ESYT2, EXOC4, EXT2, FAM184A, FAM222B, FARS2, FBXL17, FERMT3, FLNA, FLOT1, FOXK2, FOXP1, FTH1, FTO, GABRG3, GALNT10, GALNT2, GANAB, GCN1,
GLB1, GLYAT, GNAQ, GNL2, GON4L, GRB2, GSPT1, GSTP1, GTF2IRD2B, GTF3C1, GYPE, H3-3A, H3-3B, HADHA, HBS1L, HDGF, HEATR5A, HELLS, HELZ, HIC2, HIP1, HIRA, HIVEP1, HNRNPC, HNRNPR,
HSPG2, ICE2, IGF2BP1, IGF2R, IKZF1, IL10RB, INTS6L, INVS, IPO8, IQGAP2, IQSEC2, KANSL3, KAT2B, KATNBL1, KCNH2, KCNQ5, KHDC4, KHSRP, KIAA0232, KIAA1328, KIF18B, KIF3B, KIF5B, KLHDC4, KLHL20,
KRT18, KRT8, KSR1, LAPTM5, LARP4B, LATS1, LCOR, LDLR, LGR4, LIN9, LMNA, LMNB1, LMTK2, LONP1, LRRC69, LSM8, LTBP1, LTBP4, LUC7L3, MACC1, MAP3K20, MAP4K3, MAPK1, MAU2, MDK,
MED15, MFGE8, MFSD2B, MGST3, MICU1, MIPOL1, MKLN1, MLLT10, MORF4L1, MPHOSPH8, MRPS18B, MSH3, MTCL2, MTDH, MTHFD1, MTHFR, MTIF2, MUSK, MYADM, MYB, MYCBP2, MYH9, NBAS, NCALD, NCAPD3,
NCOA1, NCOA6, NECTIN2, NEDD4, NEK1, NEK7, NF1, NIBAN1, NIN, NIPBL, NLK, NMNAT3, NMU, NOL10, NOM1, NPL, NPLOC4, NR6A1, NSD2, NSMAF, NUCB1, NUCKS1, NUP88, NUSAP1, OGA,
OLA1, OPA3, ORAI2, OXSR1, P2RX1, P4HA1, PABPC1, PARD3B, PARP1, PCCA, PCNT, PDE4A, PDIA6, PDS5A, PEAK1, PGPEP1, PHF14, PHGDH, PHIP, PHKB, PICALM, PIGM, PIK3CB, PIP5K1B, PKIB,
PKM, PKP4, PLCD1, PLD3, PLEC, PLEKHA2, PLEKHA5, PLIN3, PNKD, POGZ, POLE, POLK, POLR2L, POTEF, POU2F1, POU6F2, PPIL2, PPM1E, PPM1G, PPM1H, PPP1R12A, PPP2R5C, PRAME, PRKDC, PROS1,
PRR11, PRR12, PSMD1, PSMF1, PTAR1, PTPN7, PTPRJ, PUM1, QPRT, R3HDM2, RAB27B, RAB31, RAB8B, RAI14, RASA3, RBFOX2, RBL1, RBM33, RBM39, RCOR3, RCSD1, RELCH, RHOBTB3, RHOQ, RICTOR,
RMND1, RNF130, RNF19A, RNGTT, ROCK2, RPL13A, RPL14, RPL18, RPL27A, RPL29, RPL32, RPL37, RPL37A, RPL4, RPLP0, RPS12, RPS18, RPS2, RPS29, RPS3, RPS5, RPS9, RRP1B, RSRP1, RTF1,
RUNX1, RYBP, SACK1A, SACK1D, SATB2, SCCPDH, SCLT1, SECISBP2L, SEL1L3, SEPTIN6, SERTAD2, SF1, SGMS1, SIL1, SLC19A1, SLC25A21, SLC25A37, SMARCA5, SMARCC1, SMCHD1, SMG7, SNAP29, SNRPD2, SOD2, SPATS2L,
SPC25, SPG11, SPTBN1, SQLE, SREBF2, SREK1, SRGN, SRSF10, SRSF2, ST3GAL2, STAM, STAT5A, STAU2, STK24, STK38, STXBP5, SUPT6H, SUZ12, TAF1, TAOK3, TBC1D5, TBX18, TENT2, TFB1M, TFPI,
TGFB1, TGOLN2, THOC2, TMEM117, TMEM14C, TMEM192, TMEM38B, TMEM41A, TMOD3, TMT1A, TNFAIP8, TNIP1, TNRC6B, TOMM20, TOP2A, TOX4, TP53BP1, TPT1, TRANK1, TRAP1, TRAPPC11, TRAPPC9, TRIM24, TRIM33, TRPM7,
TSC22D1, TSEN15, TTC17, TUBA1B, TUBA1C, TUBB, TUG1, TXNDC12, TXNIP, UBA52, UBC, UBR4, UBTF, UBXN4, UNC13D, UPF2, UQCRC1, UQCRH, USP33, USP34, USP37, USP48, USP49, USP7, VARS1,
VGLL4, VIM, VMP1, VPS13C, VPS51, WASF2, WDR70, WEE1, WWOX, XPR1, YIF1B, YWHAZ, ZBTB35, ZC3HAV1, ZCCHC7, ZDHHC14, ZEB2, ZMIZ1, ZNF195, ZNF217, ZNF248, ZNF292, ZNF33B, ZNF644, ZNF83

Down-regulated or lower (499):
TNPO3, CENPC, RUBCN, RAI1, KIAA0319L, SEC24D, NCOA2, CYTH1, KCNH8, EIF2S3, ANXA7, ATXN3, PIBF1, PPARD, NUP155, MVD, TAF3, DDB1, RNF157, DLG1, WDR45, UBE2J2, TPR, NEB, GCLM,
MECP2, ORC5, FDPS, ZNF207, RPRD2, CBFA2T3, XRCC2, YARS1, MRTO4, TFRC, EPS15, GNGT1, FNDC3B, ARL5A, RAD51B, HDAC8, DDX39B, YAF2, AP2B1, NUDCD3, RNF145, POLH, AKAP11, SND1, WASL,
SCFD1, TXNRD1, NAPB, LLGL2, GSR, BRAF, HS2ST1, RABEP2, GSK3B, ABCB7, ENO1, ITFG1, PITRM1, ANKRD11, IGFBP4, NEBL, UBE2L3, POLR2B, IMMP1L, CENPF, ADGRL1, MOB3B, NDC1, ZFR, SUSD6,
HECTD4, PLOD1, AAGAB, PFKFB4, HSP90AA1, GFPT1, TYW1, SCN9A, PDSS2, MBD5, USP36, SDHAF3, TET1, NDC80, RTN3, SUPT3H, PRRC2C, SLC7A11, TTC3, MED13, AGO3, PRKCB, MAP7, DIP2B, SLC10A7,
NDUFA10, REEP3, ATP5F1B, RCC1, AVL9, ARHGAP21, YTHDC1, ZNF609, CMTM4, SLC2A3, AKAP9, LIN28B, FANCC, TRIM38, HOMER1, FOXJ3, PDXK, COA1, RPS11, TLK1, FGF13, ARHGEF12, SHLD2, MARCHF3, FUBP3,
HERC4, CHD7, SCAI, DAPK1, POLE2, NAP1L4, ANK1, IGF2BP2, SRPK1, CNNM2, FBXW7, USP9X, CRLF3, RLF, EXOC6, UBE4B, SLC52A2, RPRD1A, MGAT5, ARL15, HSP90B1, EIF4G1, ETFA, CFAP299, MED27,
RMND5B, ENSA, PPT1, MBNL2, PPP6R2, PPP6R3, ITFG2, MTFR1, RERE, RNF149, SAMSN1, SRPK2, SLC6A6, GNPDA1, RRP7A, ADCY7, UBA2, RAB28, SKI, ZRANB3, CDR2, MARK3, RBBP4, WRN, PDCD11,
MED12, GMPR, TBL1X, GALNT5, SLC20A1, NR3C1, CTBP2, CNTN5, KHDRBS1, MCAM, SIPA1L1, EP400, RASSF3, MEIS2, VPS26C, GGA2, UBR3, CHD4, SEPTIN9, EXT1, DPP8, ZMYND8, USP6NL, ZNF654, BIRC6,
FANCL, YES1, FSCN1, MAPK6, CCDC57, CLIC4, USP14, SNX9, NKTR, KPNA4, TMEM165, KYAT3, UCK2, ATP5MJ, GBE1, ABCC5, PLIN4, SMG1, PCDHB16, PPHLN1, CLIP1, STAT3, XRCC4, EVL, UBA6,
KRT19, DDIT4, HSPA5, DPP9, ATP2A2, SF3B3, CAMKMT, SUPT5H, ANLN, CSE1L, IGF2BP3, GOLPH3, EVI5, IARS1, MYO1E, TBCA, FAF1, CENPP, MLXIP, CEP290, CELF1, SOS1, SLC25A1, ANKRD13C, BCAT1,
MSL2, RTN4, SINHCAF, GAB2, CPEB4, ADD3, TIAM2, LRRC8B, TRAPPC8, HNRNPF, NCKAP1, KDM5A, COASY, RPS6KA5, GRAP2, TNIK, PRC1, LARP1B, H4C3, RBM15, COG7, CUL4B, RCL1, KIF15, PRKAR2B,
ZBTB43, JMJD1C, VIRMA, UBE2K, SBF2, SLC9D1, EYA3, MCPH1, PTEN, PSMD11, CNNM4, HNRNPU, TBC1D22A, SLC5A3, ZNF638, ACSS2, RNF168, FAM13A, PTPRA, TAF2, HBG1, TMEM41B, CREM, CTSC, SCYL2,
PDE8A, KIF11, VAPB, RBM20, TMEM245, AKIRIN1, NUDT4, ACSL3, PPP2R2A, MYO19, SPTA1, ZKSCAN1, SCFD2, MOB1B, KPNB1, PELI1, GAPVD1, ATXN2, MBNL1, EML4, TET3, URB1, BMPR2, ADAMTS3, SARAF,
MGA, AMN1, CREBBP, KRIT1, PSMA1, KDM6A, ADGRV1, ERO1B, SLC16A1, DHX34, IMMT, RHBDD2, SMYD3, MTF2, DCHS2, DTNBP1, PHC3, CDYL, CDK6, MAN1A2, NRDC, CDK13, NME7, TES, ZFYVE28,
PARN, ILRUN, CCNY, ZDHHC17, KDM5C, MRPS21, COG5, THAP4, RPAP2, STX5, TMEM181, ATP13A3, DYNC1H1, CLNS1A, POM121, MAPKAP1, MAGT1, RNASE3, AAK1, SLC18B1, GNAS, SMAD3, TMEM209, KMT2A, RAPGEF2,
ERP44, DENND4C, RBBP8, CTNNA1, TNPO1, RHBDD1, PIK3C2A, ADARB1, SCAF8, DIAPH1, SESN2, NFAT5, CDIN1, MMS22L, METTL8, ABCC4, TMC6, PCDH9, ZC3H7A, OGT, DLGAP3, GPATCH8, LRBA, DNAH8, IQGAP1,
CDK8, TPST2, SHPRH, HMGA1, METTL16, ABCF2, IPO9, METTL15, HMGCS1, NAA35, DENND1A, AK1, ASXL1, TASOR2, NOL4L, TSPAN14, LRSAM1, DDX17, ERC1, LBR, AGK, GLG1, PHTF2, PDIA4, CNKSR3,
HSPA9, ATXN10, PSME4, HELQ, SLC1A5, LUZP1, ETF1, CHLSN, RFX3, TMEM135, RBM19, NBEAL1, KDM4B, HDLBP, TOP1, MAP1B, RAD18, ZMYM5, SIK3, UBE2E3, POM121C, CEP85L, CALN1, TYK2, SEMA3A,
POLG2, PMEPA1, CEP295, TTF2, FAM171A1, RPS14, UGGT1, PHF6, MCM9, IPO7, MIB1, FAM135A, ECE1, LARS1, FASTKD1, CEP350, GOLGA4, SERP1, MAP4, GARRE1, UBR2, NFX1, VPS13B, FBXL13, PRKAA1,
MAML2, NLRP1, DHX15, TIMP1, HPCAL1, AHI1, KMT2C, B2M, BCOR, UBE2O, GATAD2B, GART, BBX, MTX2, ST6GAL1, CABIN1, SLC38A10, HOOK2, NEDD4L, NFIA, ZYX, GPC5, RABEPK, GTF2E2
